Modules of co-essential genes from genome-wide CRISPR screens of cancer cell lines (Wainberg and others, 2021)
Organism: Homo sapiens

Module 1120 (enriched for response to interferon-gamma): EIF3C, FAM90A1, HMGB1, IFITM2, IFITM3, NPIPB6, OR4F5, TBC1D3, TBC1D3C, TBC1D3H
Module 1121: ALDH1A1, HAS3, IFT140, KCNH3, PLCH2, TMC1, ZBTB22
Module 1122: ACOT1, ANKRD13A, COQ5, DTX1, IGF1, NR6A1, SLIRP
Module 1123 (enriched for negative regulation of smoothened signaling pathway): ATRN, ERP44, IGFALS, IQGAP1, MGRN1, NSG1
Module 1124 (enriched for keratin filament): IGSF8, KRTAP2-2, KRTAP9-8, LPPR2, TACO1, ZNF84
Module 1125 (enriched for JNK cascade): AGPAT5, BACH2, BATF, EGR1, ERH, IKZF2, IRAK2, PTGER4, REL, SRPK1, SYNJ1
Module 1126 (enriched for cholesterol efflux): ABCG4, ADAMTS15, ADAMTS8, APLP2, APOA1, BACE1, BLID, C11orf88, CCDC153, CLMP, DSCAML1, IGSF9B, IL10RA, KCNJ1, MPZL3, NLRX1, OR6X1, PANX3, PDZD3, SCN3B, SPATA19, THY1, THYN1, TMEM136, UBASH3B, UPK2
Module 1127 (enriched for homophilic cell adhesion via plasma membrane adhesion molecules): ABLIM3, APBB3, C5orf66, CAMK2A, DPYSL3, EIF4EBP3, FCHSD1, HBEGF, IL12B, NRG2, PCDH12, PCDHA13, PCDHA4, PCDHA5, PCDHA6, PCDHA7, PCDHA9, PCDHB11, PCDHB15, PCDHB6, PCDHGA10, PCDHGA11, PCDHGA2, PCDHGA4, PCDHGA5, PCDHGA6, PCDHGA8, PCDHGB1, PCDHGB2, PCDHGB3, PCDHGB4, PROB1, PSD2, RELL2, SIL1, SLC23A1, SLC4A9
Module 1128: GFRA3, HECA, IL17B, KIFC1, MZB1, PCDHGA11, TSPAN2
Module 1129 (enriched for M band): CADM2, CGGBP1, CHMP2B, CNTN3, EIF4E3, EOGT, EPHA3, FOXP1, FRMD4B, GPR27, GXYLT2, HTR1F, HYAL1, IL17RD, KCTD6, KLHDC8B, LMOD3, MAGI1, POU1F1, ROBO1, SNTN, SUCLG2, SYNPR, TMF1, UBA7, VGLL3, ZNF654
Module 1130: AGTPBP1, APBA1, C9orf135, ERICH6B, FAM189A2, FOXB2, IL17REL, NAGS, PRKACG, SHC3, SLC28A3, SUSD3
Module 1131 (enriched for cholesterol efflux): ABCG4, ACAD8, ADAMTS15, ADAMTS8, APLP2, APOA1, BACE1, BCL9L, C11orf45, CCDC153, DSCAML1, GLB1L3, GRIK4, IGSF9B, IL18, KCNJ1, MFRP, OR6X1, PANX3, PDZD3, SNX19, SPATA19, THYN1, TMEM136, TRIM29, UPK2
Module 1132: BCL3, CLVS2, IL20RA, LEFTY1, OTOP3, PTBP2, TMEM92
Module 1133 (enriched for positive regulation of activated T cell proliferation): CSN1S1, ESCO1, IL23R, TYW3, UHRF1BP1L, WDR5B
Module 1134: FAM114A2, IL26, KDM3A, PCDHA4, SLC4A9, SMIM6, TMEM42
Module 1135 (enriched for cytosolic large ribosomal subunit): ABCG1, CDK7, CHEK1, CNIH4, EIF2S1, FAM25G, HSPE1, NBEAL1, NEDD1, NHP2L1, OR2A25, POLR2J, PPIAL4G, PSMB3, PSMD7, RAN, RPL11, RPL12, RPL17, RPL37, RPL4, RPS13, SARS, SNRPB, TBC1D3, TSPYL5, ZNF254, ZNF559, ZNF728
Module 1136 (enriched for transcription by RNA polymerase III): C14orf166, GTF3C1, GTF3C2, GTF3C3, GTF3C4, GTF3C5, GTF3C6, ILF2, ILF3, RTCB, THG1L, TIMM9
Module 1137: ALS2CR11, CRYGD, CTLA4, HOXD12, INA, TTC30A, TTC30B
Module 1138 (enriched for histone deacetylase activity): ARID4B, ASH2L, BRD1, DPY30, FAM60A, FBXO22, ING1, ING2, KAT7, SAP130, SAP30, SETD1B, SIN3A, SUDS3
Module 1139 (enriched for structural constituent of eye lens): ABCB6, ADAM23, C2orf57, CPO, CRYGA, CRYGB, CXCR2, ERBB4, FAM134A, GPBAR1, INHA, LANCL1, MARCH4, MDH1B, MOGAT1, OBSL1, PIKFYVE, PNKD, SLC11A1, SPAG16, TMBIM1, VIL1, ZDBF2
Module 1140 (enriched for mediator complex): EAF1, ELL, ICE2, MED1, MED10, MED11, MED15, MED16, MED17, MED18, MED19, MED20, MED25, MED26, MED29, MED6, MED7, MED8, MED9, PHAX, SUPT3H, TOE1, USPL1
Module 1141: CASP10, CNTRL, FAM117B, INPP1, KCNJ11, TP53AIP1
Module 1142: C11orf21, INS, LRRC56, MRGPRE, SYT8, TNNI2, TRPM5, TSPAN32, TSSC4
Module 1143 (enriched for snRNA transcription by RNA polymerase II): ASUN, BRAT1, C7orf26, INTS1, INTS10, INTS12, INTS2, INTS5, INTS6, INTS7, INTS8, VWA9, WDR73
Module 1144 (enriched for protein binding): CCDC50, FAM110C, GABBR1, INTU, LAPTM4A, MICU2, NFATC1, NMRAL1
Module 1145: ABCD4, ABHD12B, ACOT6, ADAM21, ALDH6A1, ARG2, ATL1, C14orf1, C14orf182, C14orf183, CCDC176, CHURC1, CIPC, DCAF5, DNAL1, DPF3, ESR2, FBXO34, GALNT16, GMFB, GNG2, HEATR4, JKAMP, KCNH5, LTBP2, MAP3K9, MAPK1IP1L, NID2, NIN, NOXRED1, PCNX, PELI2, PGF, PLEK2, PLEKHD1, PLEKHH1, PRKCH, PROX2, PTGDR, PTGER2, RGS6, RHOJ, SGPP1, SLC10A1, SOS2, SPTB, SYNDIG1L, SYNE2, TGFB3, TMEM229B, TMEM63C, TXNDC16, VRTN, ZBTB25, ZFYVE1, ZNF410
Module 1146: ARMC2, CCR6, CNKSR3, DYNLT1, FNDC1, FUCA2, GPR31, IPCEF1, KATNA1, LPA, MTFR2, OPRM1, PDE10A, PHACTR2, RPS6KA2, STX11, T, TCP10, TPD52L1, WISP3, ZDHHC14
Module 1147 (enriched for nuclear localization sequence binding): COPB1, CTR9, EIF3F, IPO4, IPO5, IPO7, NUP98, POLR2L, RPL27A, RPLP2, RPS13, TAF10, WEE1
Module 1148: ADAL, ANKDD1A, AP3B2, APH1B, AQP9, BCL2L10, BNIP2, C15orf53, CALML4, CAPN3, CCPG1, CGNL1, CKMT1B, CORO2B, CSNK1G1, DAPK2, DIS3L, DLL4, DPP8, DUOXA2, EID1, ELL3, EPB42, FAM227B, FBXL22, FOXB1, FRMD5, GANC, GLDN, GNB5, IGDCC3, IQCH, ITGA11, JMJD7, KBTBD13, KIAA0101, LRRC49, MAP1A, MEGF11, MYO5C, MYZAP, NOX5, OAZ2, PARP16, PLA2G4D, PLEKHO2, PPIB, PPP1R14D, RAB8B, RASL12, SCAMP2, SEMA7A, SHC4, SKOR1, SLC24A1, SLC24A5, SLC51B, SMAD3, SNX22, SQRDL, STARD9, THAP10, THSD4, TLN2, TMCO5A, TMED3, TMEM62, TPM1, TTBK2, USP50, WDR76, ZNF280D, ZNF609
Module 1149 (enriched for skeletal muscle cell differentiation): CGA, GTF3C5, ISL2, KCNN3, SMYD1, TMEM8C
Module 1150 (enriched for response to electrical stimulus): GAR1, GRAMD3, HDHD3, HNRNPD, ITGA9, SATB1
Module 1151 (enriched for dendrite membrane): BOD1, FAM71B, GABRA1, GABRG2, ITK, SGCD, SLC36A3
Module 1152 (enriched for muscle organ development): CAV3, CEP170, HP, IL1A, ITPR1, METTL21A, NEB, SMPDL3A
Module 1153 (enriched for tRNA processing): C1orf109, CDK7, CIRH1A, DHX33, IMP3, KRR1, MYBBP1A, NOL9, NOP10, PAK1IP1, PELP1, POP5, RPP14, RPP21, RPP30, RPP40, SAE1, SHQ1, SPATA5, SPATA5L1, TAF1C, TIMM10, TRMT112, WDR18
Module 1154 (enriched for negative regulation of DNA-binding transcription factor activity): ALK, HAND2, INSM2, ISL1, KANK4, KLC1, KLHL1, PHOX2B, RNF2
Module 1155 (enriched for focal adhesion assembly): CLEC12A, CTTN, FADD, KAT2B, KRTAP5-9, NUDT8
Module 1156 (enriched for keratan sulfate biosynthetic process): ABHD10, ALDH1L1, ARHGAP31, ARL13B, B4GALT4, BFSP2, BOC, C3orf27, C3orf52, CCDC37, CCDC80, CD200R1, CD96, CHST2, CLDND1, DNAJB8, DZIP3, EFCAB12, FAM162A, FSTL1, GCSAM, GP9, GPR128, GPR15, HMCES, IFT122, IFT57, IGSF10, IMPG2, KBTBD12, KIAA1257, KLF15, LNP1, LSAMP, MAATS1, MINA, NPHP3, NXPE3, OR5AC2, OR5K1, OR5K3, PARP15, PLCXD2, PROS1, RBP2, RHO, SIDT1, SLC12A8, SLC15A2, SLC35A5, SLC35G2, SLC9C1, SNX4, ST3GAL6, TAGLN3, TBC1D23, TMPRSS7, TPRA1, TXNRD3NB, UPK1B, UROC1, WDR5B, ZPLD1
Module 1157 (enriched for nucleotide-excision repair, DNA gap filling): ANLN, CCT6A, DDX56, EIF3B, FIGNL1, GARS, HUS1, LSM5, MRPL32, NUDCD3, POLD2, PSMA2, PSMG1, PSMG2, PSMG3, PSMG4, RPA3, SEC61G, TRA2B, TWISTNB, YAE1D1, YKT6
Module 1158: C18orf63, C20orf166, KCNG2, TBC1D26, TIGD4, ZNF347
Module 1159 (enriched for transcriptional repressor activity, RNA polymerase II transcription regulatory region sequence-specific DNA binding): ADRA1B, C1QTNF2, FABP6, HMP19, KCNIP1, LEKR1, MSX2, MXD3, PURB, RASGEF1C, RUFY1, TRIM52
